Gene list: Pitavastatin (Calcium)_HOP62
Species: Homo sapiens
Database: Harmonizome dataset Tahoe Therapeutics Tahoe 100M Perturbation Atlas
Description: Pitavastatin (Calcium) perturbation in HOP62 cell line (Tahoe Therapeutics)
Set type: drug perturbation
Association: gene-drug perturbation associations by differential expression of gene following drug perturbation
Measurement: gene expression by RNA-seq

Increased expression (100):
- ERRFI1 (ERBB receptor feedback inhibitor 1)
- HSP90AB1 (heat shock protein 90 alpha family class B member 1)
- FAM13A (family with sequence similarity 13 member A)
- ELL2 (elongation factor for RNA polymerase II 2)
- HSP90B1 (heat shock protein 90 beta family member 1)
- HSPA5 (heat shock protein family A (Hsp70) member 5)
- MYH9 (myosin heavy chain 9)
- CXCL8 (C-X-C motif chemokine ligand 8)
- PLEC (plectin)
- NAMPT (nicotinamide phosphoribosyltransferase)
- BHLHE40 (basic helix-loop-helix family member e40)
- ANGPTL4 (angiopoietin like 4)
- DOT1L (DOT1 like histone lysine methyltransferase)
- HIVEP2 (HIVEP zinc finger 2)
- PPP1R15A (protein phosphatase 1 regulatory subunit 15A)
- OGA (O-GlcNAcase)
- SHB (SH2 domain containing adaptor protein B)
- NGLY1 (N-glycanase 1)
- NPM1 (nucleophosmin 1)
- RNMT (RNA guanine-7 methyltransferase)
- KLF7 (KLF transcription factor 7)
- RASA3 (RAS p21 protein activator 3)
- DDIT4 (DNA damage inducible transcript 4)
- ITPR3 (inositol 1,4,5-trisphosphate receptor type 3)
- HPCAL1 (hippocalcin like 1)
- DTNA (dystrobrevin alpha)
- JARID2 (jumonji and AT-rich interaction domain containing 2)
- SLC6A6 (solute carrier family 6 member 6)
- HOOK2 (hook microtubule tethering protein 2)
- TNS1 (tensin 1)
- NAP1L1 (nucleosome assembly protein 1 like 1)
- MIMS1 (mitochondrial inner membrane structural 1)
- SLC2A3 (solute carrier family 2 member 3)
- MAP4K4 (mitogen-activated protein kinase kinase kinase kinase 4)
- ARRDC3 (arrestin domain containing 3)
- AMPD3 (adenosine monophosphate deaminase 3)
- GBE1 (1,4-alpha-glucan branching enzyme 1)
- KDM3A (lysine demethylase 3A)
- CAPRIN2 (caprin family member 2)
- UBE2O (ubiquitin conjugating enzyme E2 O)
- USP3 (ubiquitin specific peptidase 3)
- CANX (calnexin)
- HILPDA (hypoxia inducible lipid droplet associated)
- GOLGA4 (golgin A4)
- KDM7A (lysine demethylase 7A)
- DLG1 (discs large MAGUK scaffold protein 1)
- DUSP6 (dual specificity phosphatase 6)
- STC1 (stanniocalcin 1)
- PDE10A (phosphodiesterase 10A)
- UBA6 (ubiquitin like modifier activating enzyme 6)
- PJA2 (praja ring finger ubiquitin ligase 2)
- BACE2 (beta-secretase 2)
- CAMTA1 (calmodulin binding transcription activator 1)
- HSPA8 (heat shock protein family A (Hsp70) member 8)
- TNFRSF10D (TNF receptor superfamily member 10d)
- SUCO (SUN domain containing ossification factor)
- APBB2 (amyloid beta precursor protein binding family B member 2)
- MTSS1 (MTSS I-BAR domain containing 1)
- EGLN1 (egl-9 family hypoxia inducible factor 1)
- ADM (adrenomedullin)
- EREG (epiregulin)
- KHDRBS3 (KH RNA binding domain containing, signal transduction associated 3)
- H1-4 (H1.4 linker histone, cluster member)
- ZNF654 (zinc finger protein 654)
- MXI1 (MAX interactor 1, dimerization protein)
- ESYT2 (extended synaptotagmin 2)
- NIBAN2 (niban apoptosis regulator 2)
- HELZ (helicase with zinc finger)
- TAC4 (tachykinin precursor 4)
- NFE2L1 (NFE2 like bZIP transcription factor 1)
- NUP58 (nucleoporin 58)
- NR1D1 (nuclear receptor subfamily 1 group D member 1)
- IER3 (immediate early response 3)
- BCAP31 (B cell receptor associated protein 31)
- PDIA4 (protein disulfide isomerase family A member 4)
- TAF1D (TATA-box binding protein associated factor, RNA polymerase I subunit D)
- HERC3 (HECT and RLD domain containing E3 ubiquitin protein ligase 3)
- RPL3 (ribosomal protein L3)
- SUPT5H (SPT5 homolog, DSIF elongation factor subunit)
- DEPP1 (DEPP autophagy regulator 1)
- BTAF1 (B-TFIID TATA-box binding protein associated factor 1)
- SERINC1 (serine incorporator 1)
- RPL13A (ribosomal protein L13a)
- ASAP2 (ArfGAP with SH3 domain, ankyrin repeat and PH domain 2)
- CXCL3 (C-X-C motif chemokine ligand 3)
- SEPTIN9 (septin 9)
- RPSA (ribosomal protein SA)
- RPS12 (ribosomal protein S12)
- RLF (RLF zinc finger)
- ATP13A3 (ATPase 13A3)
- KLF6 (KLF transcription factor 6)
- RPL4 (ribosomal protein L4)
- WDR45B (WD repeat domain 45B)
- EEF1A1 (eukaryotic translation elongation factor 1 alpha 1)
- EPN2 (epsin 2)
- NR1D2 (nuclear receptor subfamily 1 group D member 2)
- SEMA4B (semaphorin 4B)
- SQSTM1 (sequestosome 1)
- SLC20A1 (solute carrier family 20 member 1)
- CHIC2 (cysteine rich hydrophobic domain 2)

Decreased expression (100):
- VIM (vimentin)
- GAPDH (glyceraldehyde-3-phosphate dehydrogenase)
- SERPINE1 (serpin family E member 1)
- IGF2 (insulin like growth factor 2)
- TMSB10 (thymosin beta 10)
- FN1 (fibronectin 1)
- CD44 (CD44 molecule (IN blood group))
- ACTG1 (actin gamma 1)
- EXT1 (exostosin glycosyltransferase 1)
- NAV1 (neuron navigator 1)
- COL6A1 (collagen type VI alpha 1 chain)
- MYO10 (myosin X)
- CALM1 (calmodulin 1)
- POTEF (POTE ankyrin domain family member F)
- DST (dystonin)
- RAI14 (retinoic acid induced 14)
- COL5A1 (collagen type V alpha 1 chain)
- CLMP (CXADR like cell adhesion molecule)
- HMGA2 (high mobility group AT-hook 2)
- VCL (vinculin)
- EGR1 (early growth response 1)
- SIPA1L3 (signal induced proliferation associated 1 like 3)
- NUCKS1 (nuclear casein kinase and cyclin dependent kinase substrate 1)
- ASPH (aspartate beta-hydroxylase)
- HSP90AA1 (heat shock protein 90 alpha family class A member 1)
- NALF1 (NALCN channel auxiliary factor 1)
- SPARC (secreted protein acidic and cysteine rich)
- TPT1 (tumor protein, translationally-controlled 1)
- ENO1 (enolase 1)
- ZBTB20 (zinc finger and BTB domain containing 20)
- TENM2 (teneurin transmembrane protein 2)
- RPS6 (ribosomal protein S6)
- CDH13 (cadherin 13)
- ITGA3 (integrin subunit alpha 3)
- TUBB6 (tubulin beta 6 class V)
- UACA (uveal autoantigen with coiled-coil domains and ankyrin repeats)
- DIAPH2 (diaphanous related formin 2)
- MAP1B (microtubule associated protein 1B)
- MT2A (metallothionein 2A)
- TANC2 (tetratricopeptide repeat, ankyrin repeat and coiled-coil containing 2)
- TPM4 (tropomyosin 4)
- P4HB (prolyl 4-hydroxylase subunit beta)
- ANXA2 (annexin A2)
- S100A10 (S100 calcium binding protein A10)
- TGFBI (transforming growth factor beta induced)
- COL1A1 (collagen type I alpha 1 chain)
- TOP2A (DNA topoisomerase II alpha)
- CCND1 (cyclin D1)
- NDRG1 (N-myc downstream regulated 1)
- GLIS3 (GLIS family zinc finger 3)
- ANKRD12 (ankyrin repeat domain 12)
- DCBLD2 (discoidin, CUB and LCCL domain containing 2)
- GNB1 (G protein subunit beta 1)
- CENPF (centromere protein F)
- LRRFIP1 (LRR binding FLII interacting protein 1)
- TPM1 (tropomyosin 1)
- PITPNC1 (phosphatidylinositol transfer protein cytoplasmic 1)
- MAP4 (microtubule associated protein 4)
- TPI1 (triosephosphate isomerase 1)
- RPL35A (ribosomal protein L35a)
- ACTN4 (actinin alpha 4)
- AXL (AXL receptor tyrosine kinase)
- PLEKHA5 (pleckstrin homology domain containing A5)
- RAD51B (RAD51 paralog B)
- ATXN1 (ataxin 1)
- PRSS23 (serine protease 23)
- CLIC4 (CLIC family member 4)
- ARPC2 (actin related protein 2/3 complex subunit 2)
- PTPN14 (protein tyrosine phosphatase non-receptor type 14)
- COL6A3 (collagen type VI alpha 3 chain)
- ASPM (assembly factor for spindle microtubules)
- PTMA (prothymosin alpha)
- PTK2 (protein tyrosine kinase 2)
- COL6A2 (collagen type VI alpha 2 chain)
- CUX1 (cut like homeobox 1)
- HMGA1 (high mobility group AT-hook 1)
- ENO2 (enolase 2)
- PFN1 (profilin 1)
- PTPN12 (protein tyrosine phosphatase non-receptor type 12)
- SMC4 (structural maintenance of chromosomes 4)
- BPTF (bromodomain PHD finger transcription factor)
- RRM2 (ribonucleotide reductase regulatory subunit M2)
- SLC16A3 (solute carrier family 16 member 3)
- TIMP2 (TIMP metallopeptidase inhibitor 2)
- CCDC91 (coiled-coil domain containing 91)
- ZFAND3 (zinc finger AN1-type containing 3)
- FRMD4A (FERM domain containing 4A)
- PMEPA1 (prostate transmembrane protein, androgen induced 1)
- RTN4 (reticulon 4)
- IGFBP4 (insulin like growth factor binding protein 4)
- CYB5R3 (cytochrome b5 reductase 3)
- MYL12A (myosin light chain 12A)
- ITPR2 (inositol 1,4,5-trisphosphate receptor type 2)
- ERGIC1 (endoplasmic reticulum-golgi intermediate compartment 1)
- SPOCK1 (SPARC (osteonectin), cwcv and kazal like domains proteoglycan 1)
- DIAPH3 (diaphanous related formin 3)
- FNDC3B (fibronectin type III domain containing 3B)
- PGK1 (phosphoglycerate kinase 1)
- LDHA (lactate dehydrogenase A)
- SMURF2 (SMAD specific E3 ubiquitin protein ligase 2)
